Probenecid
Homo sapiens, Enrichr library LINCS L1000 Chem Pert Consensus Sigs

Set type: genes differentially expressed after treatment with a drug or compound
Resource: https://maayanlab.cloud/sigcom-lincs/#/Download

Up-regulated or higher (242):
ACE2, ACLY, AFG2B, AGTR1, AK4, AKR7A2, AKR7A3, AMACR, AOC1, ARG1, ARL6IP1, ARPC5, ARPC5L, ASXL2, ATG3, ATP6V1G1, BAALC, BASP1, BBOX1, BTN3A2, C2CD2, CADM1, CALML5, CAPZB, CARHSP1,
CAST, CCL5, CCNA2, CCNB2, CD300A, CD8A, CDC14B, CDC42EP3, CDC42EP4, CDH2, CH25H, CHEK2, CHL1, CHP1, CHPT1, CHST2, CKS2, CLEC7A, CLIC3, CNR1, COPS2, CPS1, CPVL, CREB3L1, CRLF1,
CSRP1, CTSE, CTSS, CXADR, CYB561, CYBA, DAXX, DCXR, DDOST, DDX10, DEFA5, DHTKD1, DIO1, DIRAS3, DNAJC1, DNASE1L3, DPP4, E2F2, EAPP, ELF5, ENC1, EPHB2, EVI2A, EXPH5, FAM171A1,
FCN1, FERMT1, FGL2, FKBP10, FZD10, FZD7, GALNT3, GANAB, GBP1, GDI2, GLIPR1, GNAI1, GPER1, GPM6B, GPR37, GSTO1, GUCY1A1, HBD, HIGD1A, HP, HPRT1, HSPA14, ID1, ID3, IDE,
IDO1, IFI30, IFI44, IFIT1, IFITM1, IFRD2, ITPRID2, JCHAIN, KCNJ15, KIF20A, KIF5C, KLRK1, KRAS, KYNU, LANCL1, LGALS2, LGR5, LIPT1, LPAR6, LST1, LTF, LY86, LYN, MAFB, MAPKAP1,
MBOAT7, MRPS16, MRPS2, MSMB, MT1E, MYCL, MYO1F, NACC2, NCOA4, NEBL, NFATC3, NFKB2, NHERF1, NIPA2, NME4, NPC2, NPR3, NPY1R, NR1D2, NR2F2, NRGN, NUCKS1, OASL, ODAM, PACSIN3,
PAEP, PAK1, PCLAF, PCNA, PCP4, PCSK1, PCYOX1, PDE4D, PDIA3, PEBP1, PF4, PGAM1, PGC, PIP5K1B, PKM, PODXL, PPBP, PPIF, PPP6C, PRF1, PRR5L, PTDSS1, PTGER2, PTGES, PTMS,
PTP4A2, PTPRN2, PTTG1, PTX3, QDPR, RAB14, RAD23B, RARRES1, RBM34, RBP1, REG3A, RET, RGS1, RGS4, RHOBTB3, RMND1, RNF167, ROBO1, RRP8, SATB2, SCO2, SDC2, SERPINA1, SERPINE2, SERPINI1,
SET, SFRP1, SIK1, SLC16A1, SLC22A4, SLC44A4, SLC4A4, SLC5A6, SLC6A14, SMAD7, SMAGP, SMPDL3A, SMYD2, SNRPB, SORD, SOX9, SPATS2L, SST, STAP2, STC1, STK10, STOM, STUB1, SUV39H1, TCF21,
TCIM, TMEM14A, TMEM158, TMT1A, TNFRSF1B, TNFSF10, TOMM20, TPBG, TPGS2, TRAPPC3, TRIB2, TSC22D1, TXNDC9, TYMS, UBE2C, VCAM1, WNT5A

Down-regulated or lower (245):
FGG, TPSB2, RGCC, SPINT2, JAG1, SULF1, CYB5A, CCN2, FGB, CLGN, INAVA, ALDH1A3, CAV2, ASS1, TNS1, LCK, MLXIP, TTN, COL6A1, TIMP1, HOXB6, SDC3, GAS1, MNT, LIMCH1,
ASPN, FADS1, CPA3, JUNB, COMP, ATP2A2, DHRS2, TACC2, MMP2, TCF4, PSMD2, ISLR, CLDN5, C1QA, PLS3, ANXA4, ACKR3, DEFB1, RAMP1, RFTN1, TP53BP2, PNKP, ELANE, DCLK1, TRIB3,
SREBF1, ASPH, MAOA, UBA1, HPGD, CSTA, THBS4, APOD, CD163, ABHD3, FGF9, WDR13, F13A1, VWF, RADX, FBLN2, AEBP1, FMOD, ADGRG2, SERPING1, CAV1, PRELP, TFRC, ASNS, SLPI,
MAGED1, MGLL, TUBB2A, RNASE1, RYR1, GSPT2, GPNMB, MPRIP, BGN, LSM5, RRS1, IRS2, INHBA, ACSL4, CCN5, EPS8L2, ETS2, SLC75A1, GULP1, SPRR3, LAPTM4B, NPTX2, VTCN1, KRT19, DPT,
CYP26B1, STK39, PJA1, ADA, IGFBP6, FADS3, CILP, ACKR1, GCNT3, FAM110B, UPP1, MXRA5, THBS2, FUT1, ZBED2, PXDC1, ALOX5AP, GABRE, DLK1, TMSB15A, SPRR1B, OSR2, IKZF1, CD99, C1QB,
PTHLH, PERP, CYB5R2, PDGFRL, CTSZ, MUC5B, FABP4, MTUS1, PXDN, COX7A1, FN1, PKD2, SSPN, FNBP1, ME1, MYO6, LGALS4, STXBP2, CFD, MEOX2, CYP27B1, PMP22, BICC1, RARRES2, TPSAB1,
DCHS1, CTSG, SNAP25, CHRDL1, HBB, CD40, SEL1L3, DEPP1, ALDH1A1, SUN1, RPS6KA2, MYO1D, LHFPL6, CRP, NUP85, ISOC1, DUSP22, ADARB1, CTSK, DCN, CP, KCNS3, MFAP5, PEG10, KLK10,
SELE, ARHGAP29, HSPG2, HMOX1, PAPSS2, GLS, HMGCS1, MTCL1, LAMA2, CBS, HSPA9, PTGIS, CXCL2, MAOB, ELN, HSPB7, ATP2B2, FBLN1, AMPH, PDE6D, LMCD1, HOOK2, GYG2, YBX3, SCGB1D2,
SGCE, ATF3, IFT27, PDGFD, FTH1, ZNF117, CEBPG, SOCS1, HSPB8, PRAME, FOXO1, VSIG4, CASP3, GOLGA8A, ZFPM2, MYH10, SMC1A, MFAP4, GPRC5B, AMIGO2, CAND2, FEZ1, CD55, CTNND1, FGA,
DDX3X, INHBE, JCAD, ANGPTL2, SFRP4, SLC67A1, CHAC1, IGFBP2, FST, TIMP3, DBN1, SAMD4A, FBN2, NXN, EMP1, PELI1, ALOX15B, NOTCH1, CXCL5, CPE
